Cinacalcet_SW 900
Homo sapiens, Harmonizome dataset Tahoe Therapeutics Tahoe 100M Perturbation Atlas

Cinacalcet perturbation in SW 900 cell line (Tahoe Therapeutics)

Set type: drug perturbation
Association: gene-drug perturbation associations by differential expression of gene following drug perturbation
Measurement: gene expression by RNA-seq

Increased expression (100):
CYP1B1 PTGS2 FN1 HSPA5 CANX CXCL8 FTH1 TBC1D8 RAI14 STC2 RBPJ SLC5A3 P4HB SEC23A SUCO TMSB4X CD109 MRPS6 HDLBP TTC3 SEC31A ENO2 GLUL EXT1 VCL
HILPDA SQSTM1 SUPT5H GFPT1 PCBP2 CALR COPA SCD ZC3H11A ARID4B LCORL BIRC6 PLIN2 SLC6A6 ZCCHC7 BHLHE40 LOC112694756 SOD2 ANKRD17 ATXN2 WDR45B GRB10 MARCHF6 LIFR EEF2
P4HA2 KSR1 RUNX2 SRP54 GANAB RAB6A FAM193A RABGEF1 GLG1 FNDC3A TBC1D22A PGK1 ACBD3 TPR COG5 MAPKAPK2 RICTOR USP3 ADIPOR2 DDIT4 MMAB PDLIM5 TIPARP FAM20C ARF1
VMP1 FNIP1 PIM3 QSOX1 FLNA ARHGAP35 VEGFA GNPDA1 AHRR NCOA7 SPDYA PTGES2 SAFB2 WDR43 AP1G1 GOLPH3 SDHA ERO1A KDM5B PSEN1 ANKHD1 CCDC47 LOX HIPK2 PIK3C2A

Decreased expression (100):
- NAMPT (nicotinamide phosphoribosyltransferase)
- GAPDH (glyceraldehyde-3-phosphate dehydrogenase)
- ITGA2 (integrin subunit alpha 2)
- MT2A (metallothionein 2A)
- ASPH (aspartate beta-hydroxylase)
- NPM1 (nucleophosmin 1)
- HSP90AA1 (heat shock protein 90 alpha family class A member 1)
- CENPF (centromere protein F)
- DCBLD2 (discoidin, CUB and LCCL domain containing 2)
- RPS6 (ribosomal protein S6)
- GBE1 (1,4-alpha-glucan branching enzyme 1)
- B2M (beta-2-microglobulin)
- CALM2 (calmodulin 2)
- ASPM (assembly factor for spindle microtubules)
- RPS2 (ribosomal protein S2)
- RPL37A (ribosomal protein L37a)
- RPL26 (ribosomal protein L26)
- FTL (ferritin light chain)
- PTMA (prothymosin alpha)
- MAP1B (microtubule associated protein 1B)
- HMGA2 (high mobility group AT-hook 2)
- ELL2 (elongation factor for RNA polymerase II 2)
- KTN1 (kinectin 1)
- YWHAZ (tyrosine 3-monooxygenase/tryptophan 5-monooxygenase activation protein zeta)
- STAT1 (signal transducer and activator of transcription 1)
- RPL9 (ribosomal protein L9)
- RPS12 (ribosomal protein S12)
- PDE4D (phosphodiesterase 4D)
- LRMDA (leucine rich melanocyte differentiation associated)
- PTK2 (protein tyrosine kinase 2)
- FNDC3B (fibronectin type III domain containing 3B)
- MAP4K4 (mitogen-activated protein kinase kinase kinase kinase 4)
- SMYD3 (SET and MYND domain containing 3)
- JMJD1C (jumonji domain containing 1C)
- SLC20A1 (solute carrier family 20 member 1)
- NUCKS1 (nuclear casein kinase and cyclin dependent kinase substrate 1)
- RPL11 (ribosomal protein L11)
- CTNNB1 (catenin beta 1)
- HNRNPA2B1 (heterogeneous nuclear ribonucleoprotein A2/B1)
- ATXN1 (ataxin 1)
- SMAD3 (SMAD family member 3)
- PRRC2C (proline rich coiled-coil 2C)
- RACK1 (receptor for activated C kinase 1)
- TGFBR2 (transforming growth factor beta receptor 2)
- FOXP1 (forkhead box P1)
- TMEM165 (transmembrane protein 165)
- CD44 (CD44 molecule (IN blood group))
- RPL12 (ribosomal protein L12)
- RBM39 (RNA binding motif protein 39)
- TOP2A (DNA topoisomerase II alpha)
- DUSP5 (dual specificity phosphatase 5)
- RPL28 (ribosomal protein L28)
- ZMYND8 (zinc finger MYND-type containing 8)
- CDC42BPA (CDC42 binding protein kinase alpha)
- FHIT (fragile histidine triad diadenosine triphosphatase)
- GALNT2 (polypeptide N-acetylgalactosaminyltransferase 2)
- IFI27 (interferon alpha inducible protein 27)
- NAP1L1 (nucleosome assembly protein 1 like 1)
- IFI16 (interferon gamma inducible protein 16)
- OSMR (oncostatin M receptor)
- PRPF40A (pre-mRNA processing factor 40A)
- RPS19 (ribosomal protein S19)
- RPL38 (ribosomal protein L38)
- ACTR3 (actin related protein 3)
- AP2B1 (adaptor related protein complex 2 subunit beta 1)
- RPS8 (ribosomal protein S8)
- PARD3 (par-3 family cell polarity regulator)
- GCC2 (GRIP and coiled-coil domain containing 2)
- RPS3 (ribosomal protein S3)
- RPS27 (ribosomal protein S27)
- BNIP3 (BCL2 interacting protein 3)
- PLOD2 (procollagen-lysine,2-oxoglutarate 5-dioxygenase 2)
- RPLP1 (ribosomal protein lateral stalk subunit P1)
- EXOC4 (exocyst complex component 4)
- KIF5B (kinesin family member 5B)
- RPS27A (ribosomal protein S27a)
- RPS16 (ribosomal protein S16)
- CSNK1A1 (casein kinase 1 alpha 1)
- IFI44L (interferon induced protein 44 like)
- SPIDR (scaffold protein involved in DNA repair)
- PUM2 (pumilio RNA binding family member 2)
- PHC2 (polyhomeotic homolog 2)
- EIF5B (eukaryotic translation initiation factor 5B)
- IMMP2L (inner mitochondrial membrane peptidase subunit 2)
- FRY (FRY microtubule binding protein)
- ETV6 (ETS variant transcription factor 6)
- FNBP1 (formin binding protein 1)
- SEPTIN9 (septin 9)
- ZNF292 (zinc finger protein 292)
- RPS23 (ribosomal protein S23)
- MCTP2 (multiple C2 and transmembrane domain containing 2)
- LUC7L3 (LUC7 like 3 pre-mRNA splicing factor)
- ANLN (anillin, actin binding protein)
- AREG (amphiregulin)
- RPL21 (ribosomal protein L21)
- LRRFIP1 (LRR binding FLII interacting protein 1)
- SLTM (SAFB like transcription modulator)
- KMT2E (lysine methyltransferase 2E (inactive))
- RPL18 (ribosomal protein L18)
- PLAUR (plasminogen activator, urokinase receptor)
